# Hdac2 Deficiency mouse GSE6770 sample 685

Organism: Mus musculus
Source: Enrichr library Gene Perturbations from GEO
Set type: genes differentially expressed after knockdown, knockout, mutation or overexpression of the named gene
Resource: http://www.ncbi.nlm.nih.gov/geo/

Up-regulated or higher (338):
Gyg1 GM19558 Naxe Mark3 Tnnt2 Nexn Decr1 Calm2 Popdc1 Sub1 Acta2 Hbb-b1 Ssr3 LOC100044627 Polr2i Ldha Rnaset2a LOC630855 Psma2 Gsn GM20253 Anxa5 Gm5526 Gm2710 Cct3
Cox6a2 Prdx1 Gm10269 LOC100048552 Xist Ppia Ptma Oaz1 Retreg1 Rpl4 Irs1 C1qbp Rpl41 Rpl38 Ldhb Vapa Eif3k Hnrnpa0 Bud31 Acaa2 Serpinb6a Rpl26 Cope Rnps1 Dnaja1
Ubb-ps Pcna Wnk1 Mtres1 Tceal9 Cd24a Tma7 Hspa5 Alad Fau Adnp Atp6v1g1 Pcbp2 Saraf Rps5 Stt3b Bag1 Gm13363 Idh3g Nptn H3f3a Mat2a Vcl Vps26a Rpl3
Bnip3 Pam Psma5 Kxd1 Fhod3 Nsmce4a Rbm20 Ramp2 Gm6402 Gkap1 Rheb Rars1 Mrpl24 Hnrnpf Cav1 Plin2 Lrrc58 Pomp Gm6756 Cap1 Atp1b3 Selenow Pcbp1 Psenen Myl6
Pkig Rpl13 Tmem147 Cdk1 Pdcd5 Dynlt1a Eif3e Rpl34 Gm3373 Hmgn1 Acadl Senp3 Tmx1 Rpl28 Hprt1 Cd164 Cct5 Atp5f1e Ppib Aplnr Dpysl2 H3f3b Rpl19 Pgam1 Mdk
Gm10335 Cct6a Tmem176b Unc45b Hmgn2-ps1 Cpe Ubc Ndufa13 Gm5805 Nap1l4 Eif4a2 Rpl10a Morf4l1-ps1 Rack1 Tnni3 Akap12 Atp5mk Vdac3 Rpl37a Lclat1 Hmgb1 Psma3 Rpl23a Rbmxl1 Fh1
Casq1 Mest Rps3a1 Tmsb4x Polr2b Tpm4 Rpl17-ps9 Psmc3 Psmb7 Suclg2 Akr1a1 Ctnna1 Rpl39-ps1 Psmd6 Ywhaq 1110002E22Rik Srsf3 Rpl35a Gnb1 Cct7 C78339 Tnks2 Itm2b Eif3i Tmem88
Grb10 Snx3 Pmpcb Snhg8 Limd1 Eef1a1 Polr2g Sumo2 Dek Rplp0 Psma4 Tspan3 Gm12191 Eif3g Rps27a Ndufa9 Impdh2 Rpl24 Sdf2 Dynlrb1 Cfdp1 Hsbp1 Hspa8 Tceal8 LOC100505088
Rps3 Pdia6 Tubb5 Dennd5a Elovl5 Morf4l1 Dstn Selenop Adam9 Mt1 Eif1b Rpl8 Rabggtb Gstm5 Rpl7 Gm10293 Gm13430 Rpl18a Azin1 LOC100503055 Gga2 Rpl23 Reep5 Ntan1 Cfl1
Rpl12 Erdr1x Crip2 Gm4596 Gm12508 Emc2 Pygl Tnni1 Fcf1 Myom1 Npm1 Rpl14 Tmem98 Slc2a1 Bex3 Ppdpf Cse1l Atp5f1a Acat1 Cmas Klhl23 Asb11 Ubp1 Tead1 Rpl10
Snap47 Acadm Csrp2 Park7 Hmga1b Hnrnpab Selenoh Nap1l1 Actg1 Rpl5 Pebp1 Csnk2b Uqcrfs1 Gdi2 Hba-a2 Ywhah Hspb1 Oat Rps17 Sulf2 Nckap1 Pxdn 1110059E24Rik Gm10268 Myl7
Rps15 Bod1 Cdh2 Ciao2a Tmem256 Ywhae Actr3 Nudt4 Hnrnpu Polr2m Ddah2 Clic1 Eif3f Nppa Gab1 Stk24 Naca Ppic Cdk4 Dynll1 Jund Nme1 Ppp1r3c Olfml2b Rpl6
Dap3 Hnrnph1 Clptm1l Cited1 Rpn1 Btf3 Stmn1 Tsc22d1 Hax1 Nedd4 Rtraf Taldo1 F2r Rpl17-ps10 Birc5 Etfa Tpt1 Cct2 Snrpg Mki67 Gm6788 Maged1 Wdr82 Cggbp1 Srl
Eif2s3x Ddx3x Ranbp1 Zfp422 Rps14 Mmd Tcp1 Mrfap1 Lsm4 Rps8 Rpl36al Rpl36a Cox7a2l

Down-regulated or lower (262):
1200016E24RIK, 3000002C10Rik, 3930401B19Rik, Aco2, Acta1, Actb, Actc1, Actn2, Actn4, Agl, Aldoa, Ankrd1, Arhgdia, Arl6ip5, Asb2, Atp1b4, Atp2a1, Atp5f1b, Atp5f1d, Atp5mc1, Atp5mc3, Atp5me, Atp5mf, Atp5pb, Atp5pd,
Atp5pf, Atp5po, BC094435, Bcam, Bex1, Bgn, Bsg, Cavin2, Cavin4, Cd99, Cdc37, Cdk16, Cdkn1c, Cdkn2d, Chchd1, Chchd10, Chchd2, Ciao2b, Cish, Ckb, Ckmt2, Cluh, Cnn2, Col1a1, Col1a2,
Col3a1, Col6a2, Cox17, Cox4i1, Cox5a, Cox6a1, Cox6b1, Cox7a1, Cox7a2, Cox8a, Cox8b, Coxfa4, Cpt1b, Cryab, Cs, Csde1, Csrp1, Cyc1, Dazap1, Des, Dhrs7c, Dlk1, Eci1, Eef1a2, Eef2,
Efhd2, Ehd4, Eif4a1, Eif5a, Eln, Eno3, Ero1a, Etfb, Fabp5, Fastk, Fhl1, Fhl2, Fmc1, Ftl2-ps, Fxyd1, Gabarap, Gapdh, Get3, Cycs, Gm10221, Gm11702, Gm12481, Gm2606, GM3601, Gm4076,
Gnb2, Gng11, Got2, Gpihbp1, Gpx4, H19, H2ac23, Hadh, Hadha, Hcfc1r1, Hdac2, Hk1, Hnrnpa3, Hopx, Hrc, Hspb2, Hspb6, Hspb7, Hspe1, Dap, Igf2, Itm2a, Jph2, Jup, Klhdc3,
Klhl13, Klhl41, Laptm4a, Lbh, LOC100503721, LOC100505062, Lpl, Lypla2, Map7d1, Mapk3, Mapkapk2, Mb, Mcrip2, Mdh2, Med16, Meg3, Mknk2, Mlf2, Mpc1, Mrpl12, Mrps18a, Psap, Mybpc1, Myh3, Myh6,
Myh7, Myh8, Myl1, Myl9, Mylpf, Myocd, Myom2, Myot, Myoz1, Myoz2, Myzap, Ndrg4, Ndufa1, Ndufa10, Ndufa11, Ndufa12, Ndufa3, Ndufa5, Ndufb10, Ndufb11, Ndufb4c, Ndufb5, Ndufb6, Ndufb8, Ndufb9,
Ndufs5, Ndufs6, Ndufv1, Nme2, Nrap, Nudt3, Obscn, P4hb, Pabpc4, Pcolce, Pdhb, Pea15a, Pfkm, Pfn1, Pgam2, Phlda3, Pin1, Pkm, Plec, Popdc2, Ppp1ca, Ppp1r14c, Prkaca, Prpf19, Ptms,
Tns1, Pygm, Rabac1, Rad21, Rasl11b, Rcan2, Rhoc, Rnf5, Rpl11, Rpl22l1, Rps16-ps2, Rps18-ps6, Rps2, Rps23, Rps29, Rras, Rtl8a, S100a1, S100a11, Sdhb, Serf2, Serpinh1, Spp1, Sgta, Sirt3,
Slc25a11, Slc25a4, Slc2a4, Slc38a2, Sln, Smarcd3, Smr2, Srp54a, Stip1, Strn4, Swi5, Tcap, Tceal7, Tcl1b3, Tgm2, Tle5, Tmem126a, Tmem38a, Tmod1, Tnnc2, Tnni2, Tnnt1, Tnnt3, Tomm40, Tpi1,
Tpm2, Tuba1a, Tuba1b, Tuba4a, Ube2c, Ube2s, Uqcr11, Uqcrc1, Uqcrh, Vasp, Vdac1, Vegfb

Study: GSE6770
